MGS1170 Murine TA and EDL muscles PGC1a KO v control GSE34773
Mus musculus, Enrichr library SysMyo Muscle Gene Sets

Study: GSE34773
Set type: genes differentially expressed in disease samples or models against controls
Resource: http://sys-myo.rhcloud.com/

Down-regulated or lower (228):
6430571L13Rik, Abcd1, Abhd11, Abhd5, Acaa2, Acadl, Acads, Acadvl, Acat1, Acot13, Adamtsl5, Adck1, Adig, Aifm2, Ak2, Ak3, Akap1, Akr1b10, Alas1, Aldh5a1, Alkbh7, Aspa, Atad3a, Atg10, Atp5f1a,
Atp5f1b, Atp5mc3, Atp5mf, BC048679, Bdh1, Ca2, Card10, Card19, Cda, Cdk16, Cds1, Chchd10, Ckmt2, Cluh, Clybl, Cmc2, Coq5, Coq9, Cox10, Cox6b1, Cox7a1, Coxfa4, Cpt2, Crat, Cs,
Cyc1, Cyp2u1, Cyth1, Dcakd, Decr1, Dgat2, Dhcr7, Dhrs11, Dlat, Dlst, Dmac2, Dmac2l, Dmpk, Dnajc15, Dnajc27, Dnajc28, Gpt, Ech1, Echs1, Efcab6, Endog, Epdr1, Ephx2, Esrra, Esrrb,
Ethe1, Evc, Fads6, Fam162a, Fam185a, Fars2, Fastk, Fdx1, Fmc1, Fndc5, Fuom, Gas6, Gatd3a, Gdpd1, Gfm1, Ggnbp1, Glrx, Glrx5, Gm6419, Got1, Gsto1, Hibadh, Hmg20b, Hsdl2, Idh3a,
Idh3g, Il15ra, Inppl1, Iqsec2, Jup, Kcng4, Kyat3, Ldhb, Ldhd, Lpgat1, Lrg1, Luzp1, Macrod1, Mcee, Mcrip2, Mdh1, Mdh2, Me3, Mfn1, Mims1, Mrm1, Mrpl16, Mrpl34, Mrpl37, Mrpl39,
Mrpl45, Mrpl46, Mrps27, Msrb2, Mterf2, Mtfp1, Mtres1, NCBP2-AS2, Nceh1, Ndufa10, Ndufa6, Ndufa8, Ndufa9, Ndufaf3, Ndufaf5, Ndufaf6, Ndufb10, Ndufc1, Ndufc2, Ndufs1, Ndufs4, Ndufs6, Ndufv1, Ndufv2, Nudt8,
Oplah, Osbpl1a, Ostm1, P2ry1, Palmd, Pank1, Pank4, Paqr9, Pdha1, Pdhx, Pdk2, Pdss1, Pgap4, Phb1, Phyh, Plbd1, Plekha2, Plekhb2, Plin5, Pon3, Ppif, Prdx5, Prdx6, Pstk, Ptcd2,
Ptprk, Pyurf, Rasl2-9, Rcan2, Rgs9bp, RP23-281H4.12, Rtn4ip1, S100a1, Samm50, Sdha, Sdhb, Sirt3, Sirt5, Slc25a11, Slc25a26, Slc25a39, Slc27a1, Slc29a2, Slc39a14, Slc41a1, Slc60a1, Smpd1, Smtn, Sod2, Suclg1,
Tcf15, Tfe3, Tgfb1i1, Thap4, Them4, Tinagl1, Tm6sf1, Tmem107, Tmem143, Tmem268, Tmem50b, Tmem52, Tmem53, Tomm40l, Trak2, Trmt2b, Trpt1, Tstd3, Ttc19, Ung, Uqcrc1, Uqcrfs1, Uqcrh, Uqcrq, Vav2,
Vegfb, Vopp1, Ybx2
